Gene set: CRCGN010_HEPG2_24H:C04
Species: Homo sapiens
Database: Harmonizome dataset Carcinogenome Chemical Perturbation Carcinogenicity Signatures
Description: tert-butylhydroquinone 5.0 um perturbation at 24 h in HEPG2 (Carcinogenome)
Set type: small molecule perturbation
Association: gene-small molecule perturbation associations by differential expression of gene following small molecule perturbation
Measurement: gene expression by L1000 assay

Increased expression (34):
- LCN2 (lipocalin 2)
- CXCL2 (C-X-C motif chemokine ligand 2)
- INPP4B (inositol polyphosphate-4-phosphatase type II B)
- HERC6 (HECT and RLD domain containing E3 ubiquitin protein ligase family member 6)
- TXNRD1 (thioredoxin reductase 1)
- GPATCH8 (G-patch domain containing 8)
- CCL2 (C-C motif chemokine ligand 2)
- PNKP (polynucleotide kinase 3'-phosphatase)
- CHMP6 (charged multivesicular body protein 6)
- CIAO3 (cytosolic iron-sulfur assembly component 3)
- GFOD1 (Gfo/Idh/MocA-like oxidoreductase domain containing 1)
- ANO1 (anoctamin 1)
- P4HTM (prolyl 4-hydroxylase, transmembrane)
- HSPA1A (heat shock protein family A (Hsp70) member 1A)
- ABCB6 (ATP binding cassette subfamily B member 6 (LAN blood group))
- BLMH (bleomycin hydrolase)
- MLLT11 (MLLT11 transcription factor 7 cofactor)
- GPER1 (G protein-coupled estrogen receptor 1)
- RXYLT1 (ribitol xylosyltransferase 1)
- HLA-DMA (major histocompatibility complex, class II, DM alpha)
- DIPK1A (divergent protein kinase domain 1A)
- PPIH (peptidylprolyl isomerase H)
- IKBKE (inhibitor of nuclear factor kappa B kinase subunit epsilon)
- PMM2 (phosphomannomutase 2)
- SFTPB (surfactant protein B)
- CYCS (cytochrome c, somatic)
- TREM1 (triggering receptor expressed on myeloid cells 1)
- ABHD4 (abhydrolase domain containing 4, N-acyl phospholipase B)
- NOSIP (nitric oxide synthase interacting protein)
- FOSL1 (FOS like 1, AP-1 transcription factor subunit)
- MMP1 (matrix metallopeptidase 1)
- CXCR4 (C-X-C motif chemokine receptor 4)
- SMARCD2 (SWI/SNF related BAF chromatin remodeling complex subunit D2)
- RLN1 (relaxin 1)

Decreased expression (38):
- ZNF586 (zinc finger protein 586)
- LDHD (lactate dehydrogenase D)
- TARBP1 (tRNA guanosine 2 -O-methyltransferase TARBP1)
- OXA1L (OXA1L mitochondrial inner membrane insertase)
- FBXL12 (F-box and leucine rich repeat protein 12)
- HMGCS1 (3-hydroxy-3-methylglutaryl-CoA synthase 1)
- HERPUD1 (homocysteine inducible ER protein with ubiquitin like domain 1)
- PCK2 (phosphoenolpyruvate carboxykinase 2, mitochondrial)
- PTPRK (protein tyrosine phosphatase receptor type K)
- TLR4 (toll like receptor 4)
- CDC20 (cell division cycle 20)
- CCDC86 (coiled-coil domain containing 86)
- ITFG1 (integrin alpha FG-GAP repeat containing 1)
- ZMIZ1 (zinc finger MIZ-type containing 1)
- PPP2R3C (protein phosphatase 2 regulatory subunit B''gamma)
- ADI1 (acireductone dioxygenase 1)
- TSPAN4 (tetraspanin 4)
- PLK1 (polo like kinase 1)
- CCNB2 (cyclin B2)
- CRELD2 (CRELD disulfide isomerase 2)
- CNDP2 (carnosine dipeptidase 2)
- PKIG (cAMP-dependent protein kinase inhibitor gamma)
- EIF5 (eukaryotic translation initiation factor 5)
- CHIC2 (cysteine rich hydrophobic domain 2)
- IARS2 (isoleucyl-tRNA synthetase 2, mitochondrial)
- SLC7A5 (solute carrier family 7 member 5)
- CHMP4B (charged multivesicular body protein 4B)
- YME1L1 (YME1 like 1 ATPase)
- SNX11 (sorting nexin 11)
- CAB39 (calcium binding protein 39)
- NOTCH2NLB (notch 2 N-terminal like B)
- CD180 (CD180 molecule)
- DENND2A (DENN domain containing 2A)
- MAPK13 (mitogen-activated protein kinase 13)
- SNAP91 (synaptosome associated protein 91)
- CETP (cholesteryl ester transfer protein)
- KLRC4-KLRK1 (KLRC4-KLRK1 readthrough)
- TLE1 (TLE family member 1, transcriptional corepressor)
